Organism: Homo sapiens
Source: Harmonizome dataset LINCS L1000 CMAP Signatures of Differentially Expressed Genes for Small Molecules
Set type: small molecule perturbation
Association: gene-small molecule associations by differential expression of gene following small molecule perturbation
Measurement: gene expression by L1000 assay

Increased expression (19):
- ADIRF (adipogenesis regulatory factor)
- CTSH (cathepsin H)
- DSP (desmoplakin)
- EPAS1 (endothelial PAS domain protein 1)
- GSDME (gasdermin E)
- GSN (gelsolin)
- IGF2BP3 (insulin like growth factor 2 mRNA binding protein 3)
- LAMP3 (lysosome associated membrane protein 3)
- NTS (neurotensin)
- PHGDH (phosphoglycerate dehydrogenase)
- PYGL (glycogen phosphorylase L)
- RFNG (RFNG O-fucosylpeptide 3-beta-N-acetylglucosaminyltransferase)
- RPS6KA2 (ribosomal protein S6 kinase A2)
- S100A6 (S100 calcium binding protein A6)
- SAT1 (spermidine/spermine N1-acetyltransferase 1)
- SFTPB (surfactant protein B)
- SLC38A1 (solute carrier family 38 member 1)
- TNS3 (tensin 3)
- TPSAB1 (tryptase alpha/beta 1)

Decreased expression (15):
- 1060P11.3
- ATF5 (activating transcription factor 5)
- CDH2 (cadherin 2)
- CXCL12 (C-X-C motif chemokine ligand 12)
- GLUL (glutamate-ammonia ligase)
- MAFB (MAF bZIP transcription factor B)
- MCM7 (minichromosome maintenance complex component 7)
- MSH6 (mutS homolog 6)
- NUSAP1 (nucleolar and spindle associated protein 1)
- PMPCA (peptidase, mitochondrial processing subunit alpha)
- RFC2 (replication factor C subunit 2)
- RRM2 (ribonucleotide reductase regulatory subunit M2)
- SLC39A8 (solute carrier family 39 member 8)
- TMEM45A (transmembrane protein 45A)
- ZWINT (ZW10 interacting kinetochore protein)

Gene list: BRD-K32405725_E933505_MCF7_24.0_h_88.8_um
